Organism: Homo sapiens
Source: Enrichr library LINCS L1000 Chem Pert
Set type: genes differentially expressed after treatment with a drug or compound
Resource: https://clue.io/

Up-regulated or higher (11):
- CNPY3 (canopy FGF signaling regulator 3)
- DTNA (dystrobrevin alpha)
- ENTREP3 (endosomal transmembrane epsin interactor 3)
- GRIK1 (glutamate ionotropic receptor kainate type subunit 1)
- HAVCR1 (hepatitis A virus cellular receptor 1)
- IMPG1 (interphotoreceptor matrix proteoglycan 1)
- ITIH3 (inter-alpha-trypsin inhibitor heavy chain 3)
- NOX1 (NADPH oxidase 1)
- PARM1 (prostate androgen-regulated mucin-like protein 1)
- TDRD3 (tudor domain containing 3)
- ZNF10 (zinc finger protein 10)

Down-regulated or lower (8):
DSG2, KYAT3, OXA1L, CLEC11A, PPIG, APOD, ETHE1, IKBKB

Set: CPC001 VCAP 6H-obaa-10.0
